# PFDN4

Organism: Homo sapiens
Source: Harmonizome dataset CM4AI KOLF21J CRISPRi Gene Perturbation Atlas
Set type: gene perturbation
Association: gene-gene perturbation associations by differential expression of gene A following perturbation of gene B
Measurement: gene expression by RNA-seq

prefoldin subunit 4. This gene encodes a member of the prefoldin beta subunit family. The encoded protein is one of six subunits of prefoldin, a molecular chaperone complex that binds and stabilizes newly synthesized polypeptides, thereby allowing them to fold correctly. The complex, consisting of two alpha and four beta subunits, forms a double beta barrel assembly with six protruding coiled-coils. [provided by RefSeq, Jul 2008] (NCBI Entrez Gene Database, 5203)

Increased expression (214):
SLC11A1, FAT2, GPR68, NT5C1B, SOST, G6PC3, ATP5MGL, KLHL6, SLC25A41, RTBDN, KAZALD1, ZNF441, TTC36, WFDC13, CD5, PCDHB12, B3GNT9, TMC2, CCDC78, CRIPTO, COPZ2, NWD1, GSG1, TMPPE, MALSU1,
P2RY6, IL22RA1, ALOX15, PI16, MS4A4E, VWA5B2, C6orf62, ZACN, PIGZ, LRRD1, MS4A6E, AGTR1, ZNF503, TAS2R3, AKR7L, PLIN1, LYPD6B, ARHGEF17, C8orf74, GFI1, SPRR1B, TRPV5, C3orf22, TDRD6, KCNE1,
KCNE2, NPY5R, SLC30A4, TUBB8, TRIM15, UGT1A7, PCDHB8, PCDHB9, MITF, NCF1, ZBTB42, SPIDR, TES, ERLIN1, SLC22A10, CATSPERT, H2BW2, TERB2, NFILZ, TERB1, ELOA2, CCDC198, SPRING1, H4C1, USP1,
C3AR1, CFAP276, CLEC20A, SHOC1, DRC8, CIMIP4, SMIM47, FAM240C, TNS1-AS1, CPNE8-AS1, GVQW3, C1orf232, H3C13, H3-7, NTM, FDXACB1, NPNT, HCN1, CYP3A4, MSX2, TMA16, COL1A1, EDAR, ARL5C, IL36G,
PYCR2, C1orf162, RPL19, TLR6, EMG1, USP47, MYEOV, HSH2D, ARHGAP19, C7orf57, PIK3CB, SPDYC, L1CAM, AWAT1, FAM3D, MRLN, DRD2, PCDHGA8, TAT, DSC1, TEKT5, CER1, PDZRN4, RAB40AL, KDSR,
MBP, JSRP1, CYP1A1, ERICH4, FYCO1, RGS16, OR56A3, OPRK1, CDC20B, CERKL, QNG1, CYSLTR1, COL6A5, KIAA1210, EPGN, LMX1A, CLEC18B, FKBP1C, SMPD2, DRC1, TEX29, SLC17A6, BTG4, EIF4E1B, CASQ1,
SERPINB8, SERPINB4, SST, CFAP47, CALR3, SRSF11, C7orf33, GDPD3, TCERG1, RGS8, NOTCH4, CHST2, OC90, PSD2, IRX4, MROH2A, POLG, KCNK15, PADI1, TGM2, TMEM45B, CD8B, KCTD4, CD3D, ABRACL,
TREML2, IL2RG, MYO1A, GRN, SPACA3, TMEM132C, KIAA1755, FGF7, STYXL1, RNASE9, AQP1, NPAS4, ACTB, PRSS51, GMDS, HSPB9, CIDEA, HS3ST6, STAB1, DFFA, SLC25A52, CH25H, PAGR1, TOPAZ1, YDJC,
ANKRD33, EPO, POTEJ, ARPC4, TMIGD2, FZD1, SUN1, SH3YL1, TCEA1, OSCAR, TXNDC5, DNAJC10, POLR1H, NIPAL1

Decreased expression (64):
GJC3, PPP1R15A, SNRK, ZNF335, MTCP1, ASB18, KCNK13, TNFSF13B, UQCRHL, NID2, A4GALT, HPCAL4, COX15, RHOF, RAB14, RPP38, CSMD2, ZNF792, EPB41, NYAP1, BLTP3A, CRACD, NFIX, BLCAP, SYNPR,
RBM41, SNX22, ENAH, RALGPS2, MICAL1, FER1L5, TGFBR3, EXOC2, NPL, HOOK2, TMEM64, AFAP1L2, KIF3B, GEM, DAB1, ADARB2, ZCCHC14, RHBDD2, TMEM37, EMD, DPH2, NFYA, PF4, AHRR, VENTX,
RUMY1, VWC2L, GREM2, NDUFAF1, CFAP221, ARHGEF6, B4GALT3, EBF1, CLC, IL12RB2, PHKG2, TUBB, ZNF491, C11orf98
